Perturbed factor: Mef2a (DataSet_11_077)
Organism: Mus musculus
Source: KnockTF
Method: differential expression after knockdown or knockout of a transcription factor or cofactor; direction is not given

Most changed genes, in the source's order (500):
Cck, Padi2, Hspb7, Cpa1, Cdkn1c, Slc44a4, Myh7, Nmrk2, Myom1, Myh3, Ablim3, Casq1, Myh4, Casq2, Dpysl5, Actn2, Atp1a2, Myoz2, Myot, Hephl1, Apobec2, Mybpc1, Tnnc2, Sh2d4a, Slc6a13,
Erbb3, Penk, Ca2, Itgb1bp2, Dpyd, Ramp3, Mcpt8, Tspan13, Mypn, Myl6b, Klhl30, Ankrd23, Smpx, Lrrc39, Xirp1, Alpk3, Alpk2, Cxcl5, Best3, Txlnb, Ldb3, Mmp15, Fam13a, Abra, Myom3,
Cox6a2, Clic5, Aknad1, Sema6b, Serpinb7, Pi15, Ubash3b, Hspb3, Sgcg, Popdc2, Tmod1, Grhl3, Galnt6, Tpm3, Pstpip1, Ckm, Fsd2, Krt80, Mamdc2, Cmah, Mss51, Nrap, Pygm, Baalc, Gprc5c,
Itga6, Trp63, Tspan7, Fn3k, Adcy8, Itm2a, Ryr1, Klhl31, Cav3, Gja5, Lrrc2, Adprhl1, Sorbs2, Cd36, Omd, Pgam2, Cilp, Musk, Npnt, Calcrl, Mybpc2, Pkp1, Trim72, Nptx1, Efhd1,
Cacna1s, Palmd, Afap1l1, Fgf7, Frmd4b, Dpt, Aspa, Jph1, Cdhr1, Myh8, Pdgfb, Neu2, Mylpf, Fyn, Crabp2, Sema4d, Srpk3, Tas1r1, Mfsd2a, Fgf10, Ogdhl, Ephb1, Mylk2, Rgs2, Serpinb1a,
Tnnt1, Fgfbp1, Myl2, Styxl2, Fam167a, Ndrg2, Msln, Rgs13, Syt12, Cmbl, Ism1, Igfbp2, Tspan32, Trim16, Tuba4a, Obsl1, Gcnt1, Dysf, Nlrc3, Or6c69b, Rassf7, Hdac9, Prkaa2, Slco3a1, Klhl40,
Synpo2l, Grtp1, Etl4, Myo18b, Cd28, Scn4a, Camk2a, Fam107a, Usp2, Ctsw, Mef2c, Myh1, Anxa8, Slc49a3, Sgcd, Alox5, Lmod3, Csdc2, Pfkm, Clic3, Tspan9, Rrad, Sox11, Klf5, Obscn,
Tspan8, Kcnq4, Mboat2, Best1, Tnni2, Wsb2, Pgm5, Sgca, Trim54, Hrc, Adamtsl2, Csrp3, Egln3, Pde4dip, Ndrg4, Stom, Myoz1, Gatm, Nes, Fads3, P2ry2, Calr4, Mef2a, Cdc42ep2, Hbegf,
Stc1, C1qtnf3, Asb14, Ano5, Itga4, Amigo2, Cxcl12, Art1, Tnni1, Prkag3, Phyh, Rbm38, Sms, Loxl2, Tasp1, P2rx5, Stard10, Srl, Ttc9, Sohlh2, Ptk2b, Sh3bp2, Pcbd1, Map2k6, Dhrs7c,
Tmem37, Hid1, Gpr15lg, Camk2b, Mfap3l, Nav2, Pla1a, Slc4a3, Ablim1, Map2k1, Rhebl1, Tnni3, Gjb3, 1500011B03Rik, Dusp13, Rab40b, Phospho1, Tmem65, Nexn, Hgf, Daam2, Fam171a2, Slc39a10, Rnf128, Pacsin3,
Sh3rf2, Usp13, Ppp1r14c, Il12a, Tnfrsf23, Spire2, Fgf5, Myom2, Ctxn1, Fat4, Mybph, Upp2, Pcdhb12, Ccl2, Cacng6, Lxn, Insig1, Rhobtb2, Chst13, Grik2, Pdgfra, Jup, Tcap, Fmnl1, Rap1gap2,
Meig1, Arhgef26, Jph2, Cyfip2, Pcdhb2, Cacnb1, Gprc5b, Tmem62, Lif, Tgm2, 6430548M08Rik, Smyd1, Gm14137, Xkr6, Neb, Fhl1, Ranbp3l, Fgf11, Nr1d1, Tnfaip2, Dyrk2, Elmo1, Trim63, Slc6a9, Jam2,
Tbx15, Stac2, F3, Rin1, Bex1, Abca8a, Gjb4, Macc1, Angptl2, Extl1, Kcnk5, Ston2, Ablim2, Egr3, Ccdc88c, Sorbs1, Ptger4, Ppif, Ifit1, Aldh1l2, Rbfox1, Ip6k3, Sec14l2, Milr1, Necab1,
Adamts14, Klf10, Ido1, Pde3a, Sorcs2, Itgb6, Tmem38a, Capn3, Serpinb9b, Cpd, Aldh3b1, Tcf7, Dzip1, Olfm1, Fst, Mustn1, 2900026A02Rik, Hspb2, Nr4a3, Strip2, Plekha7, Eepd1, Asb16, Bok, Tob1,
Sco2, Rassf3, Gm5617, Scn5a, Slc16a4, Ca5b, Aspn, Serpine1, Acadsb, Unc45b, Hsd11b1, Sfrp2, Cspg4, Gins4, Cpt1b, Plxnb3, Cpne2, Dok7, Tnfaip3, Cd1d1, Adss1, Hdac11, Atf6, Scx, Cmtm3,
Fgfr3, Tmem178b, Itprip, Psd3, Fstl3, Sh3bgr, Aqp5, Lix1, Tmem184a, Pmaip1, Arsj, Acsl6, Pcdh1, Ccdc141, Fgd3, Dusp14, Arhgef3, Dmpk, Scnn1a, Gadd45b, Kcnh5, Tns1, Bhlhe40, Dnajc12, Metrnl,
Mylk, Mrgprf, Pfkp, Cmklr1, Bdh2, Chrnb2, Lrrn3, Adamtsl5, Id3, Cacng1, Pclo, Ppp1r13l, Unc13d, Bche, Fhod3, Mxd1, Tspan14, Tspan12, Pik3c2b, Usp11, Ugt1a2, Mb, Upk1b, Fam20c, Sorcs1,
Mfap4, Lmo7, Podnl1, Padi3, Chrne, Tuft1, Serpinb9e, Cd80, Sema3b, Unc5c, Porcn, Exosc9, Defb41, Dhx58, Efna5, Hspa1l, Pdlim4, Fabp7, Inpp5j, Cgref1, Lgr6, Slc9a2, Stmn2, Sh3pxd2a, Stat1,
Klk1b26, Pvalb, Tnnt3, Shroom3, Ucma, Sirpa, Ehbp1l1, Atp6v0e2, Epha4, Gchfr, Prelid2, Osr1, Dcn, Tpm2, Trabd2b, Tspan15, Cryab, Gal, Slc5a7, Als2cl, Col14a1, F8, Hmgn5, Slc19a2, Pea15a,
Ano1, Osbpl3, Insc, Pfn2, Cimap1c, Lpin3, Ppp2r3a, Tsc22d3, Gpd1, Atoh8, Plau, Ampd1, Shisa2, Tnnc1, Shisa4, Neurl1a, C3ar1, Coro6, Mxra7, Nckap1l, Plec, Ccdc171, Fry, Ppargc1a, Pde4b
